Gene list: Acetazolamide_COLO 205
Species: Homo sapiens
Database: Harmonizome dataset Tahoe Therapeutics Tahoe 100M Perturbation Atlas
Description: Acetazolamide perturbation in COLO 205 cell line (Tahoe Therapeutics)
Set type: drug perturbation
Association: gene-drug perturbation associations by differential expression of gene following drug perturbation
Measurement: gene expression by RNA-seq

Increased expression (100):
TXNIP, ZMYND8, STS, P4HA1, DSCAM, CYP3A5, TPT1, B4GALT5, PLSCR2, ATP1B1, PLOD2, FNDC3B, PRKCA, ARHGAP5, CTNNA1, PGK1, INTS6, HCN1, ERRFI1, LPP, RNF149, ASPH, LIMA1, FAT1, YWHAZ,
ENO1, HNRNPA2B1, SORBS1, DDX60, HSP90AA1, HSP90B1, HSPA5, MKLN1, USP34, GBE1, DENND4C, TM4SF19, EPB41L1, KLF5, APOL1, PLAUR, ERO1A, ATP2C2, PHF3, PRRC2C, EGLN3, ABCA1, KDM3B, NFAT5, AREG,
ABCC3, NPM1, USP9X, EFNB2, EPCAM, TSHZ2, OGA, MBOAT2, IFNGR1, GRIN2B, ARHGAP26, ZDHHC20, DENND1A, PTGR1, PTK2, NAP1L1, SRSF5, PDS5B, CTNND1, PAPOLA, MAML2, TBPL1, PRELID2, PIK3CB, ATP8B1,
CDC42SE2, STK39, YWHAE, BRWD3, MEIS2, EREG, ACAP2, TBL1XR1, MBNL1, KIF16B, ARHGAP32, EWSR1, MATR3, ARGLU1, B3GNT5, UACA, MLPH, EHF, ANKRD11, ARFGEF2, BBX, NR6A1, TNFRSF21, FZR1, USP53

Decreased expression (100):
- LMO7 (LIM domain 7)
- EGR1 (early growth response 1)
- STAT1 (signal transducer and activator of transcription 1)
- MBNL2 (muscleblind like splicing regulator 2)
- SNTB1 (syntrophin beta 1)
- SPATA13 (spermatogenesis associated 13)
- EPSTI1 (epithelial stromal interaction 1)
- DNAJC3 (DnaJ heat shock protein family (Hsp40) member C3)
- B2M (beta-2-microglobulin)
- EZR (ezrin)
- RABGAP1L (RAB GTPase activating protein 1 like)
- MACC1 (MET transcriptional regulator MACC1)
- MX1 (MX dynamin like GTPase 1)
- PLSCR1 (phospholipid scramblase 1)
- MX2 (MX dynamin like GTPase 2)
- FOS (Fos proto-oncogene, AP-1 transcription factor subunit)
- SLC7A1 (solute carrier family 7 member 1)
- RUNX1 (RUNX family transcription factor 1)
- NKD1 (NKD inhibitor of Wnt signaling pathway 1)
- EPHB2 (EPH receptor B2)
- TOP2A (DNA topoisomerase II alpha)
- AKAP9 (A-kinase anchoring protein 9)
- PHACTR4 (phosphatase and actin regulator 4)
- IRF1 (interferon regulatory factor 1)
- ZBTB20 (zinc finger and BTB domain containing 20)
- NT5C2 (5'-nucleotidase, cytosolic II)
- FNIP2 (folliculin interacting protein 2)
- NDRG1 (N-myc downstream regulated 1)
- HMGCS1 (3-hydroxy-3-methylglutaryl-CoA synthase 1)
- P4HB (prolyl 4-hydroxylase subunit beta)
- SLC12A2 (solute carrier family 12 member 2)
- EXT1 (exostosin glycosyltransferase 1)
- SPTBN1 (spectrin beta, non-erythrocytic 1)
- SCD (stearoyl-CoA desaturase)
- FOXP1 (forkhead box P1)
- NF1 (neurofibromin 1)
- HM13 (histocompatibility minor 13)
- SIPA1L2 (signal induced proliferation associated 1 like 2)
- PARP4 (poly(ADP-ribose) polymerase family member 4)
- COG6 (component of oligomeric golgi complex 6)
- ANXA1 (annexin A1)
- KIAA1217 (KIAA1217)
- GOLGB1 (golgin B1)
- STAT2 (signal transducer and activator of transcription 2)
- RIGI (RNA sensor RIG-I)
- LOC102724023 (glutamine amidotransferase class 1 domain containing 3B)
- PMP22 (peripheral myelin protein 22)
- YBX3 (Y-box binding protein 3)
- MGAT5 (alpha-1,6-mannosylglycoprotein 6-beta-N-acetylglucosaminyltransferase)
- C6orf132 (chromosome 6 open reading frame 132)
- ZC3HAV1 (zinc finger CCCH-type containing, antiviral 1)
- IARS1 (isoleucyl-tRNA synthetase 1)
- RAB2A (RAB2A, member RAS oncogene family)
- EIF2AK3 (eukaryotic translation initiation factor 2 alpha kinase 3)
- TC2N (tandem C2 domains, nuclear)
- MON2 (MON2 regulator of endosome-to-Golgi trafficking)
- ITGA6 (integrin subunit alpha 6)
- RHOBTB3 (Rho related BTB domain containing 3)
- NFKBIZ (NFKB inhibitor zeta)
- ZNF207 (zinc finger protein 207)
- RBM47 (RNA binding motif protein 47)
- IFI6 (interferon alpha inducible protein 6)
- RRBP1 (ribosome binding protein 1)
- WSB1 (WD repeat and SOCS box containing 1)
- CCNL1 (cyclin L1)
- ARID4B (AT-rich interaction domain 4B)
- BPTF (bromodomain PHD finger transcription factor)
- SMG1 (SMG1 nonsense mediated mRNA decay associated PI3K related kinase)
- CENPF (centromere protein F)
- TPR (translocated promoter region, nuclear basket protein)
- GOSR2 (golgi SNAP receptor complex member 2)
- DIAPH3 (diaphanous related formin 3)
- RAB7A (RAB7A, member RAS oncogene family)
- STAT3 (signal transducer and activator of transcription 3)
- IFIH1 (interferon induced with helicase C domain 1)
- SREBF2 (sterol regulatory element binding transcription factor 2)
- ARIH1 (ariadne RBR E3 ubiquitin protein ligase 1)
- ATP11A (ATPase phospholipid transporting 11A)
- SYT1 (synaptotagmin 1)
- CALU (calumenin)
- TRIM2 (tripartite motif containing 2)
- JUN (Jun proto-oncogene, AP-1 transcription factor subunit)
- GCC2 (GRIP and coiled-coil domain containing 2)
- SERINC5 (serine incorporator 5)
- BRCA2 (BRCA2 DNA repair associated)
- CALR (calreticulin)
- CXCL8 (C-X-C motif chemokine ligand 8)
- MKI67 (marker of proliferation Ki-67)
- HLA-C (major histocompatibility complex, class I, C)
- ATM (ATM serine/threonine kinase)
- HLA-A (major histocompatibility complex, class I, A)
- NAALADL2 (N-acetylated alpha-linked acidic dipeptidase like 2)
- TNS4 (tensin 4)
- AGR2 (anterior gradient 2, protein disulphide isomerase family member)
- FUBP3 (far upstream element binding protein 3)
- IFI27 (interferon alpha inducible protein 27)
- ERBIN (erbb2 interacting protein)
- TNRC18 (trinucleotide repeat containing 18)
- PDE4D (phosphodiesterase 4D)
- RAB10 (RAB10, member RAS oncogene family)
